Organism: Homo sapiens
Source: Enrichr library L1000 Kinase and GPCR Perturbations
Set type: genes differentially expressed after knockdown, knockout, mutation or overexpression of the named gene
Resource: https://clue.io/

Up-regulated or higher (300):
SV2C, KLHL4, H4C13, LAMA3, TRIP13, URB1, SNX1, IL2, RHEB, PRKCH, OR10H2, TCP1, NT5E, DDX24, POLA1, MGAT4A, CYP4F8, FDFT1, PHLPP1, RFC3, CASQ1, GAB2, TAF7L, ITIH3, SURF1,
RPL34, ZNF334, HOOK1, SLC7A8, NFAT5, AATF, DLGAP1, LOC100130331, RPS6, RPGR, PRMT7, MYOD1, BMP10, RORC, CRYBA1, ENTPD5, SPACA1, RPL13A, ACAN, ARMH3, TAF12, TSSK1B, USP49, PREX2, ZNF492,
UBL5, PTGER2, IKBKB, TEX41, PPP3CA, TOMM70, CSRP3, EXO5, FOXP3, NEUROG3, CUL3, RBP3, ISOC1, TLL2, ATP13A1, WDR45, CACNA1G, FKRP, KRT84, MDM2, GUCA2A, GAPDH, DLX6, ALOX15, PRKCQ,
MRPS15, FABP2, HUWE1, RPS10, LILRB5, RPL30, AICDA, COLEC11, SART1, ART4, CDH19, RAPGEFL1, KHDC1L, KCNK13, BET1L, DIAPH3, ATP9B, WFDC8, INCENP, TPT1, CDK5R1, SOCS1, TAF4, TRAF3IP2, WDR91,
GRIK3, LCN1, ARL15, PLEKHG3, ATP2B3, RPL21, GPR4, ADRB2, INVS, EPCIP, RALYL, LRAT, SLC38A1, NBR1, ZNF764, PDGFB, DRD3, CD180, ATXN3, CCDC22, IFNA2, RPSA, CALML4, SLC27A5, MYH2,
CALD1, MEAK7, EDRF1, RECQL4, ZNF205-AS1, NR5A1, QSER1, WNT2B, SGSM3, TMEM143, BRINP3, ELAVL3, RBBP7, INHBA, RHBDL1, KLHL36, MAPK4, ZFP30, PRUNE1, CELF1, GDAP2, RPAP1, LIMK2, TEX13B, HSPA1L,
WIPF2, FOXG1, DTNA, SOX21, INHA, EPHB1, GFOD1, ESRRA, SHANK1, EVPL, CPLANE1, ROBO4, FGF9, ACTR8, E2F1, SIGLEC8, CPM, LRRC37BP1, CHAF1B, MIA2, AANAT, NUBP1, EXOC6B, GRM8, JUN,
SYNE3, SEPTIN7, LOC441204, RUVBL1, E2F3, GVINP1, ACTR3B, NPTXR, TRDN, MYOZ1, COBLL1, HEPH, MYH1, COXFA4, WWP2, FN1, KIF4A, CDC25A, DLG5, BECN1, ATP2A1, OPN1SW, LETM1, QPCTL, CTNNA1,
ST8SIA5, AGAP2, CRYBB2P1, RAD51, RPA4, IFNA6, NOX3, BZW2, BCOR, N4BP3, GLRA1, KIAA0087, PDZD2, MKRN7P, TRRAP, NRG2, HTR7P1, KRT12, HTR1B, RPL7, YIPF4, CLEC2D, KATNIP, COLEC10, GNAI1,
RPL24, CCNB1, CDC23, ATP11A, SAXO6, SAMD14, ADAM18, TYW1, NPVF, ZMIZ1, AVPR1A, NR1H4, LRRC23, SEC14L3, ACYP2, PTPRS, APOBEC3G, CDO1, PDZD7, KREMEN2, AK1, SLITRK3, TMEM212, TEKT2, ALDOB,
PSMD4, IFNW1, FEZ2, ZNF214, C11orf71, TMA16, CAB39L, SCAMP1, SDF2, RAB38, NCR1, SPTLC2, ST3GAL5, COX17, ADAM23, CDH5, FYN, MAFF, BRD7P3, COX7A2L, ZFY, C2CD2L, FLJ11710, NDUFAF4, ARHGEF12,
TRIM8, MIA3, FOXD2, GTPBP1, B3GALT1, GPR88, ACVR1B, GSTT4, CACNA1S, FAM182B, DEFB126, LIFR, LOC100134713, KLKB1, RSF1, RPS4X, TBL1Y, DOCK5, CORO1B, SLCO1C1, MRPL39, MAGEC2, ETAA1, PPP1R3A, UGT2A3

Down-regulated or lower (300):
STOML2 PGAP1 NBPF10 LOC399904 RFX2 EDA2R CAPN10 SLC19A1 TSPAN32 GJB3 RBM26 MSH3 DCTN6 BRAF PEX16 NRF1 TBC1D10B ORC4 PRX PKD2L1 CACNA1F SLC5A5 N4BP2L1 ADAMTS6 ZDHHC8BP
LY96 LARGE1 TMPO GTPBP3 METTL3 PHKA1 UBE2M FOXA2 CC2D1A POU6F1 RHO RINT1 AGBL5 NOS2 TP53TG5 WDR73 PFKFB4 ZNF544 THOC5 HDHD3 ANKZF1 ESRRB FOXJ2 GAREM1 RAX
TMEM185B CEND1 STUB1 LLGL1 AVPR2 GOLGA8G SLC22A14 RCOR3 WASF2 KCNA2 SLC14A2 CFLAR LLPH CNTLN TSC22D2 GCGR HTR1A SLC5A2 SULF1 C11orf21 PIWIL2 MAP6D1 SMPD1 NR6A1 ATP9A
LRP2BP AHCYL1 ABI2 SLC9A5 ACAP1 MMP20 ZNF358 PSEN2 MVK LDLR CEP162 LOC100505650 SPR IDI2-AS1 NPAS2 INS HTR1F ATG2A GJA1 RABL6 CUL5 PLCB2 RNF34 SFRP5 SLC66A1
RUNX2 ZDHHC7 ITGB1BP1 CANX BAIAP2 PIGO ITGA2B RNF2 DSTYK MRPL4 COQ9 H3-3B STX16 GATAD1 GEM ZNF528 CST8 EFHC1 FCN2 KMT5B FGF6 RGS6 ZP2 LAX1 ASAP3
ATAT1 NOX5 MSL1 PRSS1 GSTCD KLF6 FOXN1 NR2C1 CPLANE2 DBR1 MT4 SEMA6D SYNGR4 GRK2 MTOR CHRNA3 SYF2 PIERCE1 SIRT4 ACAD10 FRAS1 PCDHGA9 LILRB3 AURKC CDK9
NLK PAQR6 PARVA CFL1 KLHDC2 RPS27A NKAIN1 PLA2R1 HRH2 KCNE1 EEA1 ZNF692 RSRP1 CDK13 FAM50A FH THSD7A CFAP410 GLE1 SEL1L TFDP3 DCTN4 PHF24 RAB3IL1 DNAJC11
ZAP70 FKBP9 PRDM1 ZNF606 PPY ZNF33B CHMP1A ZNF430 EHMT2 SPEF1 SEPTIN2 TCTA LILRA5 SMAD6 CDC25B VEZF1 DST GNAT1 RPL19 TRIM17 SEMA3E POFUT2 DGKE FNTB SUPV3L1
ADGRF1 SMARCA4 CDH18 PTPN18 PARD6A KLRG1 CYP2A13 RIC8A IRF1 CTNNA3 SMG6 CAPG EPB41L1 RTN4 RBPJL LOC100506571 BRF1 PGRMC1 PSORS1C1 CPNE6 EIF4H PSD GRB10 ZBP1 ADRA1A
PHAF1 RFC2 PFN1 TRABD CDK2 FAM13C CDK5R2 IGHG1 RPS13 LIMK1 CRYBB3 KCTD9 ALPL PPP1CB GPR65 LRRN2 YARS2 ATP2C1 PGGHG MED13 IQCE BABAM1 HUNK UPB1 CUL9
JPT2 SEC31B TTLL3 CABIN1 RSRC2 PRKAR1B GP9 BDKRB1 HYDIN RACK1 LILRB1 KCNA6 GDF2 ZRSR2 CRYGC TSPY1 MAP2K6 IGLV6-57 WHR1 CEMP1 ZNF419 DOP1A KDM3A METTL9 FAP
ZNF208 CPA2 FGF21 RRM1 GABRA6 RDH16 EPHB4 REXO4 NOS1 ERC2-IT1 GPR45 CRYGA CAVIN2 UGGT2 NPFF CLDN18 MRPS2 ADCYAP1R1 ADGRE3 HCG26 RAMP2 INTS3 DIO3 HRH3 SLC17A6

Gene list: P2RY8 knockdown 96h HA1E
